Up-regulated Genes In Dorsal Root Ganglia Of Dox Treated FRDAkd Vs WT Mice At 16 Wk GSE98790
Mus musculus, Enrichr library HDSigDB Mouse 2021

Study: GSE98790
Set type: gene signatures collected for Huntington's disease research
Resource: https://www.hdinhd.org/

Genes (9):
- Csrp2 (cysteine and glycine-rich protein 2)
- Emid1 (EMI domain containing 1)
- Gpnmb (glycoprotein (transmembrane) nmb)
- Ifi44 (interferon-induced protein 44)
- Mmp12 (matrix metallopeptidase 12)
- Mmp2 (matrix metallopeptidase 2)
- Ms4a7 (membrane-spanning 4-domains, subfamily A, member 7)
- Rab38 (RAB38, member RAS oncogene family)
- Tubb6 (tubulin, beta 6 class V)
